Gene list: Esmolol (hydrochloride)_RKO
Species: Homo sapiens
Database: Harmonizome dataset Tahoe Therapeutics Tahoe 100M Perturbation Atlas
Description: Esmolol (hydrochloride) perturbation in RKO cell line (Tahoe Therapeutics)
Set type: drug perturbation
Association: gene-drug perturbation associations by differential expression of gene following drug perturbation
Measurement: gene expression by RNA-seq

Increased expression (100):
PABPC1, POTEF, SRRM2, SERPINE1, FLNB, MCL1, ACTG1, EEF2, ENO1, GAPDH, NAV2, P4HB, RPL3, GBE1, UAP1, HSP90AA1, EXT1, HSP90AB1, RAD51B, APLP2, JMJD1C, IMMP2L, ABL2, PHC2, PBX3,
ASPH, NAV3, KTN1, PHLDA1, SHC1, ANKRD17, NDRG1, DGKI, CD68, LPP, ASAP1, PSME4, SHANK1, EEF1G, MAPKAP1, LOC112694756, TTR, AKAP9, HMGA1, APP, SPTAN1, FRMD6, ITPR3, MMAB, MYH9,
CAPRIN2, FOSL1, LDHA, ZFP36L1, GLRX, PTPN1, RBPJ, PCBP2, MACF1, EGR1, UBA6, PDIA3, SMTN, CRIM1, MAST4, EXOC4, ARHGAP22, ENO2, PRRC2C, STC1, FAM120A, BRD2, HSPA9, KMT2E, CORO1C,
AXL, FHIT, FRMD4A, SLC38A2, MCTP1, BRD4, ELL2, GOLGA4, PPP3CA, PDIA6, VPS13B, RPS6, COL27A1, EFL1, PKM, ZNF438, ANO6, CALD1, MYCBP2, EIF2AK2, EIF4G1, SET, FLNA, WDR43, PGK1

Decreased expression (100):
HSPA5, RPLP1, RPS24, RPL35A, TPT1, KDM3A, RPL12, NAP1L1, RPS27A, RAD21, RPL4, RPL38, HNRNPU, CAP1, RPL34, TXNRD1, RPL32, PTMA, RPL6, RPL7, RPL31, MATR3, SSR3, EIF3E, ARL6IP1,
SLC25A36, ACSL4, NIPBL, TMSB10, SENP5, RRBP1, SF3B2, ARF1, HNRNPAB, MON2, NPM1, CAMTA1, RPS20, SCLT1, DDX3X, RPL36A, CD63, PPP2CA, TBCA, RSL1D1, RPS25, DLC1, GARS1, RNF168, HNRNPH1,
VDAC1, RHEB, MARCHF6, RPL41, RPLP2, SBF2, SRP72, RPL36AL, RPS29, RPL14, CCDC47, AP3B1, PSMB7, GNL3, STAU1, G2E3, ARFGEF2, EIF1, WDR45B, NPR2, PPP2R2A, EDF1, PPP6R3, ARPC2, ZNF544,
RPL37A, TPTEP2-CSNK1E, MYSM1, S100A2, PARK7, STARD7, CHCHD2, EEF1D, RPS21, ANKRD11, TARS1, HMGB2, LARP4B, STK4, RPS15A, CDK12, SELENOK, MT2A, SAFB2, RLF, C2CD2, MRPL13, RPL27A, MEAF6, TEX10
